Set: CPC017 ASC 24H-thm-i-94-10.0
Species: Homo sapiens
Database: Enrichr library LINCS L1000 Chem Pert
Set type: genes differentially expressed after treatment with a drug or compound
Resource: https://clue.io/

Up-regulated or higher (166):
ALAD, TCP10L3, PROS1, C1QA, FOXN3, COL1A1, SLC35F6, TMEM230, ATP6V0A2, AKT1, MTF2, CCR1, NUDT21, CYP2U1, HLA-DRA, RETREG2, DNPH1, ZNF148, MIF, CACNA1D, TAF5L, NSUN6, CCDC22, ALDH3A1, AKAP9,
CALM1, ATXN1, KNOP1, IGHM, ITGB2, KRIT1, IL6ST, FCN1, ARRB2, ALDH7A1, DAG1, ARID1A, APAF1, NFKB2, UGGT1, GTF2E2, ACAN, EPS8L1, DPY19L2P2, ADCY9, ARSD, AGPAT1, BCL7B, IQGAP1, ANK1,
DDO, ATF1, ALG8, ARG2, CLEC16A, TLL2, ERN1, ADIPOR1, BAP1, CSF2RA, MINDY1, CEP104, COPS7B, ARHGAP6, PSAP, IL16, AQP1, BMP15, WASHC3, ZNF586, ANXA9, ITGA8, CCND2, PGM1, KDM6A,
BHMT2, PTK2B, CDC14B, BABAM2, C9ORF38, GRK6, CTAG2, ACTL7A, CERS4, COPS8, HAB1, PDE6G, ARID5B, ITGA7, DMWD, HMGXB4, GHR, TAF4, BCL7C, SMYD3, GTF2H2B, ENPP1, CDKN2D, CTAGE11P, NUDCD3,
TRIM2, FOXC2, ATP5MJ, CACNA1I, CEP164, WWC2, B3GALT4, AOX1, HNRNPL, ALDH1B1, KIF18B, FGF12, ITCH, C1QB, APMAP, CLP1, DPT, CARMIL1, KCNK1, PCM1, C6orf62, DICER1, MTERF3, ALMS1, DKK3,
PPP1R3D, B9D1, PRNP, EN1, FAM50B, ANGPTL2, PNP, GALR2, MELK, AKR1C3, GATA3, FSHB, CPED1, KLF3, HADHA, GLIPR1, PHKB, NOX4, CST8, C6orf120, ATXN10, ATXN2L, CAPG, HNRNPH2, GRIN1,
BICC1, CDC25A, ENDOU, ANXA11, GCLC, KIR3DL1, GOLGA1, ASS1, ACAT2, HSPH1, PDE3B, CYP27A1, FKBP3, PTPRF, IPO13, FMO2

Down-regulated or lower (192):
AASDHPPT, ABCA2, ABL1, ACVR1, ADAMTS6, ADCY2, ADGRB3, ADRB3, ALG12, ALMS1, ALOX5AP, ALX3, AMACR, ANK2, ANKRD2, ANP32A, AP4E1, APC2, APOBEC3G, APOC4, APOD, APRT, ARAP2, ARF6, ARHGAP25,
ARL2BP, ARL3, ARMC9, ASAP3, ASB9, ASGR1, ASMT, ATMIN, ATP2A3, ATP6V1E1, ATP6V1F, ATRX, ATXN2, ATXN3, ATXN7L1, AURKA, BABAM2, BAD, BBS10, BCL7A, BCR, BFAR, BHLHE40, BLCAP, BLOC1S1,
BMP3, BOLA1, BOP1, BRD3OS, BRD4, BTBD3, BTN3A1, BTNL2, C2CD2, CA4, CACYBP, CALY, CAMK2G, CBLL1, CCDC81, CCL8, CCZ1, CD24, CD247, CD33, CD40, CD52, CDC14B, CDK6, CDKN1A,
CEACAM5, CEP43, CHD3, CIAPIN1, CLEC4M, CLINT1, CLTB, COA1, COMT, CPA2, CR2, CTSE, CYP1A1, DCAF8, DCK, DENR, DGCR6L, DHX9, DIAPH1, DICER1, DLEC1, DMAC2L, DOK2, DSP, DTNB,
DUS1L, DUSP4, DYNC2LI1, EEF1D, EIF3M, EIF5B, ELK4, EPRS1, FAM53B, FN1, FOXG1, FOXM1, FRMPD4, FZD1, GFAP, GINS1, GIPC1, GJB5, GLOD4, GLRX5, GM2A, GNAT1, H2AZ2, H4C4, HAX1,
HBB, HDAC6, HESX1, HGF, HOXA6, HPCAL4, HSD17B11, ICAM3, ID3, IFNA2, IFRD1, IFT81, IGFBP1, IGLV6-57, IL1A, IL6, ILK, JMJD6, KNL1, LGI1, LOC400084, LYRM1, MEP1A, MFSD1, MMP1,
MMP2, MNAT1, MVB12B, MYL9, MYOZ1, NAV2, NRCAM, NRIP1, NTRK2, NUCB2, NUDT21, NUP133, OR1A2, OXCT1, OXSM, PAK4, PGGHG, PMM2, POLD4, PPAN, PPP2R5D, PREPL, PRKAR1A, PRKAR1B, PSTPIP1,
RBM15B, RBM6, RFX5, RITA1, SH3BP5, SNCA, STAT5B, TGFB1, TIMM17B, TMEM267, TOP2A, TUBB6, USP14, VENTXP1, WSB1, XYLB, ZC2HC1C
